MCF7 AC480 10NM 24H
Homo sapiens, Enrichr library Sciplex Drug Perturbation Signatures 2025

Set type: genes differentially expressed after treatment with a drug or compound
Resource: https://jaspar.elixir.no/

Up-regulated or higher (498):
RPS6KA5, XRN2, GABPB2, SRR, NRP1, GREB1L, PRTG, EHBP1, FOXP1, ATP2B1, SH3KBP1, FRAS1, TMEM164, TOP2A, MRPL14, PHAX, H6PD, CDK6, PPP6R2, PTPN21, RCAN2, GALNT11, ETV6, SETD7, BPTF,
SLC44A2, SPIDR, CARM1, DIP2C, HIP1, ERBIN, SCRN1, RBM3, PLOD2, GATA3, GLRA3, LCLAT1, RPS18, EAPP, NIPBL, PLCB4, PLXDC2, MYO9A, EVL, FHIP1A, TUG1, NDUFS8, PLEKHA5, FBXL17, PHF21A,
TIAM2, CYRIB, MED13, SCUBE2, NBPF15, COL12A1, DNPEP, FMN1, ELAPOR1, KLHL36, PDPR, NRG3, ELOF1, GDI2, NCOA1, EHMT1, MAP3K2, PATJ, ATF7IP, THSD4, POLR1A, PCNX2, PRPF38B, KIAA0586, DTL,
NAV2, KIAA1549, FBXW11, TMSB10, GOLGB1, PKIB, MECOM, ZFP64, SCARB1, PTK2, NFATC3, CEP95, FTH1, BCAS4, ADGRL1, MMAB, MRPL13, DAAM1, RFX7, OSBPL9, LRBA, RERE, PLEC, SVIL, PTPRF,
RPL31, SUPT3H, FGF12, RPL11, GK5, ELP4, DYNC1LI2, AURKA, TAOK1, UBN1, UBE2H, REV3L, NFIB, LRSAM1, MBTPS1, TRPS1, BCAS3, ATXN7, ARL15, KDM5B, FTL, TLK2, RPN2, LIN7A, SYNJ2BP,
SEMA3C, CTPS2, RAB10, R3HDM2, SLCO3A1, TFRC, ARID2, MALRD1, TMEM123, ALCAM, EP400, ABCA10, ARID1B, ATRX, RPRD2, SLC22A23, MGAT5, ANKRD28, ATG7, REPS1, MAPKAPK2, SCAF8, NRCAM, ARL6IP1, TMEM64,
PTTG1IP, INPP5K, DCDC2, RNF169, ELOVL2, SMG6, XIAP, PLEKHA6, CENPF, WIPI1, WWOX, PPP2R5C, MORF4L1, SLC38A1, UGGT1, GTSE1, VEZT, TFF1, KCNJ3, ARMC9, RPS11, RPL37A, KANK2, OSBPL10, RAB3D,
MMP16, FLNA, CPT1A, SORT1, BIRC2, NPAS3, DOCK1, SYMPK, NEO1, PIK3CA, CLSTN1, UTRN, CDC27, RNPS1, SNX4, CTNNA1, HS2ST1, CADM1, RPS17, NIPAL2, SLC7A2, BCL2, RPS27A, PPP3CA, PDZRN3,
TRIM27, EVI5, CTBP2, UACA, PPM1H, TSEN2, GPALPP1, COL5A1, SPOP, PHF20, ICA1, TPT1, LARGE1, GALNTL6, G3BP1, TMX1, NF1, ANKRD27, ZDHHC20, DDHD1, ACSS3, CYB561, SKA2, FAF2, DENND4C,
MYOF, PCBD2, UVRAG, SET, CSAD, ZMYND8, SCD5, PKN2, MACF1, NPDC1, TMEM178B, ABCA5, POLR3A, SULF2, DNAAF9, LRCH3, KSR2, CST3, BRD10, PERP, COBL, RC3H1, WIPF1, MYO1E, INHBA,
SSH1, ERC1, METTL15, ATP5F1E, TPD52L1, CWC27, EDA, AHNAK, MAP2K2, HIBCH, SSRP1, TCAF1, KIF13A, CCND3, CNNM4, ZMYM4, CHSY1, SLC24A3, NR3C1, P4HA1, ZDHHC9, TLE5, DYNLL2, SMIM14, FUBP3,
TNRC6A, PAFAH1B2, INPP4B, RASSF8, FAM168A, CASK, CREBRF, GTF2I, PTPN11, ENPP1, ASAP2, TNPO3, RPS5, EPHA4, HMCN1, ZBTB4, COP1, SPTSSB, EFR3A, ARIH1, PHACTR4, RBBP6, RNASE1, DMAC2L, EIF3H,
SACK1B, PPP6C, TAF1, RPL37, TMBIM4, ST6GALNAC2, ST3GAL1, RABGAP1, ADIPOR2, AKAP13, PPM1B, CTSA, TP53, CD55, FREM2, GXYLT1, PTPN14, MAN1A2, BCKDHB, APPBP2, MGMT, ATP2A3, SH3D19, IP6K2, UBA5,
AKAP10, GPRC5A, MARCHF7, ITPR2, UBAP1, SGMS1, ARFGEF3, AMBRA1, ARHGAP17, COMMD10, NBPF19, GPC6, NMT2, TRIM66, SGCG, HOOK2, H3C4, PRKG1, MSH3, RABL6, MAST4, AKT1, KIAA0319L, LRMDA, RPL18A,
EEF2, GPD2, RPS21, TRPM7, SMYD3, TENM3, DHCR7, RPL10A, TMEM120B, DAND5, DIDO1, CTNND2, FGD4, EXOC4, PPP1R13B, VPS45, CUX1, TBC1D9, NUCKS1, MKI67, ACAP2, RMND5B, COX6C, MAPK6, BCAS1,
PHF14, MIS18BP1, SPATA17, ITGA2, ATXN1, MIA3, CNOT6, WDFY3, INTS2, IREB2, GPBP1, ITFG1, RAB7A, NBEAL1, BCL2L1, WWC3, SNTB2, USP54, AMZ1, ZNF44, SNX14, UPF3B, RUSC2, EPS8, LMAN2,
MTSS1, SEZ6L2, ECHDC2, EPCAM, MAN2A1, ELP2, CNKSR3, PABPC4, ERBB3, PGR, SHANK2, BTN3A3, BRWD1, FBXO34, KDELR2, FNBP4, ANK3, GNA14, NPNT, ATP9A, ATP6AP1, SLC39A6, PDIA6, ICE2, KYNU,
NCAM2, TRIM33, MAGI3, SREBF2, SWAP70, DNMBP, GALNT6, PIK3CB, EPS15, PCF11, PRKD2, EXOC6B, ATXN3, GULP1, USP9X, MRTFB, SASH1, ZNF91, TMBIM6, AK3, KPNA2, GREB1, SLC25A43, ARHGAP24, NONO,
EML4, TGOLN2, CLDN3, OTUD7B, ZNF217, TTC28, ATAD2B, MIMS2, SYNE2, SCCPDH, CLASP2, SLMAP, ARB2A, MON2, COPG1, BASP1, PABPC1, ANO10, KMT2C, EIF3A, IGSF1, OS9, COPB1, TRERF1, TTC17,
AMFR, PARP4, NEBL, RPL12, SDK1, ATP6V1G1, CYP20A1, ELF2, STC1, TIMP1, ATP1A4, SLC6A4, AGR2, LAPTM4A, DGKH, SLC37A1, BTBD7, MTA3, MED13L, LCOR, TACC1, CALR, CDV3

Down-regulated or lower (499):
KRT8, RAD51B, IFI27, HMGCS1, SLC38A10, H3-3B, ZZZ3, ARTN, ACTG1, SCAF11, ZNFX1, ROCK1, RPL28, IFITM3, FOXA1, LDLR, NALF1, RAI1, EIF4G3, SEMA3B, PPP1CA, DDX5, NCOR1, MED12L, MEF2A,
CMTM4, CORO1B, YWHAB, PIP4K2A, SKIL, ELF3, SRPK2, ARL6IP6, SPSB1, PRKCA, CCDC47, TMCC1, HPRT1, CBX5, CCND1, TUBB4B, DENND1A, SMG5, ASXL1, ACBD6, RPS6KB1, SUFU, CRTC1, UBR5, LSM14A,
ERP44, UGDH, UNKL, PTGES2, ACTN4, GALNT1, PKM, APBB2, SEPTIN7, SF3B3, CHCHD2, SLC1A5, GSE1, ABCC3, SLA2, KRT19, HIF1A, HMGB1, ATE1, IFI6, NUP214, FGF13, GRHL2, NUMA1, RAB11FIP3,
TOM1L2, DLGAP3, LGALS3, PICALM, BLVRB, PCDH7, SIPA1L3, PA2G4, NAA25, SENP6, CDK13, ETF1, GATAD2B, PARK7, ASPM, ZNF804B, POLDIP3, ATXN7L3B, SEC31A, SYTL2, GSK3B, ERH, HADHA, PSMB4, AGO3,
COX6A1, HECTD1, AKR7A2, SLC12A2, ABHD2, PEBP1, PRKCE, HSP90AB1, SUCLG1, DDX42, PHYKPL, TMEM131L, CFAP161, NT5C2, EXOC5, USP3, RPRD1A, TPD52L2, PPFIA1, GTF3C1, LRIF1, HNRNPF, LY6E, SNAP29, GGA2,
UBAC1, THRB, PPIB, HSPB1, VPS72, SND1, GPS2, CMC2, NCKAP1, CLIC1, SCARB2, H2BC5, MDM2, HECTD4, SYT12, DNAJC11, SPATS2, DCAF10, ICMT, TKT, MAD1L1, OLA1, TUBD1, ABHD17B, ANXA2,
ATP2A2, YWHAQ, ESYT1, WWC1, CARMIL1, CHD1L, CDK4, ESR1, TTC19, PAPOLA, XBP1, SKP1, U2AF2, ANKIB1, HDLBP, RPL30, SECISBP2, PPA2, LAMP1, FAF1, AHCYL2, ATRNL1, KDM4C, S100A10, MLPH,
WDR45, ATOX1, ERBB4, GAN, RAB1A, PPM1D, RBFOX2, KARS1, CCNI, HNRNPU, THUMPD1, NCAPD2, ARRB1, PSMD5, YWHAG, HSP90AA1, TRIM28, TOGARAM1, TMEM65, ECPAS, GNA12, AGAP1, CMSS1, XRCC2, AKIRIN1,
ARF4, GON4L, ESYT2, USP8, DIP2B, PFKFB3, PCNA, ZSWIM6, MYB, HEATR5B, APOD, SLC9A1, BIRC6, YLPM1, CAPZA2, CADPS2, PTRH2, TIMCC, COX4I1, MAZ, CAPNS1, PDS5A, LMNA, GIPC1, PACS1,
CENPP, KRT18, SETX, MYO16, TIMP3, CHD9, AZIN1, ST8SIA6, WEE1, BRIP1, CSPP1, ZFAND3, NEDD9, STAT1, DCPH1, USP32, VAPA, CDC42, TGFB1, BLTP3A, RNF216, ARID4A, BMP7, ABCB8, NAP1L1,
ITGAV, REEP3, DPEP2, SLC6A6, UBE2E2, PI4KA, GOLPH3L, DTNA, GMPS, MICAL3, DEK, PMEPA1, STARD10, ANKRD11, PARD6B, DCTN5, TSC22D2, ZC3H18, HDGF, CDT1, FAM193B, NCOA3, NHERF1, NMD3, XPO4,
TNK2, TANC2, UBAP2, VKORC1L1, ELOB, RRP1B, RUNX1, NAV1, CD9, UBAP2L, SRGAP1, ASCC3, ZMYM5, PFKL, ZHX3, ZFHX3, DCAKD, ENAH, SINHCAF, CSRP1, GNAQ, BSG, TUBA1B, MDN1, VPS13A,
MYL12A, MLXIP, CAMK2D, COX8A, UBC, TPI1, XPO5, ADAR, WBP11, PRRC2B, TIAM1, BCAR3, CBX1, LAGE3, PUF60, TPM1, TUBB, TJP1, SCAMP2, ENO1, COPE, CD63, PCNX4, TPM4, TRIM37,
GALK2, SQSTM1, ZNF703, DIAPH1, GLUL, LITAF, UGGT2, DNAJC5, TRAPPC8, STK40, KIF27, PCNT, PAFAH1B1, NRDC, EIF2S1, ASH1L, MPP2, DLG5, RO60, TRRAP, PPP2R5A, PPP2R5E, TIAL1, AP2M1, SMAD3,
AK1, YWHAZ, TEX2, TXN2, UQCRC2, RPL8, USP36, TOMM40, FANCI, VMP1, MACROD2, TINCR, ZNF800, H1-3, EEIG1, UBB, FANCA, MAP4K5, SRPK1, SUPT20H, ARL3, RMND5A, SNX6, HMGA1, PROC,
TTC27, CLIC4, SURF4, CLPTM1, ACACA, DEAF1, WAPL, PPDPF, SAMD8, LLGL2, TAF2, HEATR1, MAP4, MSI2, TRIP11, ATP6V1D, APRT, SUPT16H, SUCO, NOTCH2, PRDX5, FUS, GNGT1, PRKAR1B, ZNF609,
MAP3K1, GINS2, SPPL3, PI4KB, S100A11, ATP5F1B, SNW1, SUGP2, MYH9, YY1, GPHN, XRCC6, RNF111, EIF4G1, NR2F2, KIF1B, CLINT1, CCDC14, ATAD2, MACROH2A1, TBX2, KRT80, EZR, PTBP3, UBL4A,
COX7A2, CTSD, HSPD1, HSF1, PPRC1, RRP15, CELSR2, RNASEH1, TMPO, CHD4, NTN1, PTOV1, RAP1B, SPTBN1, KCNK6, CACNG4, ATP5F1A, GNAS, DSTN, NCOA6, GNAI3, LURAP1L, IDH3G, MAP7, LGALS3BP,
CBX4, OGA, RPL23A, LOC112694756, OAZ1, ECE1, VTI1A, RNGTT, FAM120A, MRPS11, SOAT1, WARS1, ENOSF1, CREBBP, VCL, EIF5AL1, NHSL3, WAC, RNF138, EIF3L, JARID2, GCN1, ARPC2, SYAP1, MYO1D,
CEP350, SLC3A2, YAP1, PTPRK, TAGLN2, DROSHA, FDPS, GAPDH, STAU2, SMURF1, SRBD1, DCAF7, PRKDC, CLASP1, LARP1B, SATB2, MYADM, CCDC170, NUP35, JPT1, TRIM25, TMEM41B, CSTPP1, DNAJB1
